Organism: Homo sapiens
Source: CM4AI KOLF21J CRISPRi Gene Perturbation Atlas, Harmonizome

Up-regulated genes (244):
ADRB2, TM4SF18, TBPL2, SYTL4, CEP83, SPDL1, OR52H1, ALOX15B, HRG, AIFM3, PMP2, DDTL, RPTN, GJD2, FATE1, GATAD1, KCNV1, HLA-DQA1, MZB1, OR56B2, OCSTAMP, SAPCD1, GBA3, HP, RAP1A,
SPEM1, ZC3H8, AIPL1, NT5DC1, MYOZ2, RNF148, DNAJB14, ZIC4, DNAJB13, LRCOL1, SUN3, SMC3, MAN1A2, SPATA45, CXCL1, TTC28, ADRA2B, THPO, FMO2, ZBTB24, C3AR1, HPR, PIERCE2, ADGRL2, MYO1G,
DRD2, CHRNG, ATP5PO, LGALS9, BDKRB2, SEMA7A, TBC1D16, ARL5C, PARVG, NECTIN4, OR52N5, KCNRG, CEBPD, MUCL3, ERICH6B, ZCCHC7, RHD, ADAM20, MAP1LC3C, SOWAHD, WNT4, CD8A, APOO, HSPB2, CIROZ,
PASD1, GDPD4, PHYHIPL, NCCRP1, UTP3, DNAAF5, C8orf48, KCND2, SLC22A8, TREML1, BDKRB1, MTNR1B, APBB1IP, VEGFD, H1-6, RGS4, SLC26A6, PTGER2, FNDC8, LGALS4, TRADD, ITIH6, HMX2, LPO, FOSB,
COMMD2, PGAP2, ANGPTL6, WNT16, KCNK6, ADTRP, RAB7B, TPH1, OTC, NIM1K, FBP1, SLC25A28, GIPR, PCDHGA3, APOD, KCNS1, CLDN14, IL11RA, UBA7, OR10A3, CCDC42, AGTR1, SLC38A9, TXNDC8, FAIM2,
BMP5, LRRC32, SMCO2, MAP3K19, CFAP65, FOXA1, WT1, KCNK4, CDH22, CYP2F1, C2CD4B, CIMIP2C, TWIST1, ZNF711, GPR83, NEGR1, CRAMP1, KRT80, SSX2IP, GPHA2, FGF7, SIX3, CSGALNACT1, LRRC10B, PLCH1,
CCNC, PDGFA, GLIPR2, MS4A4E, MSANTD3, CSTL1, SHISA3, RNF121, ASB17, CARD16, NAA11, CCN5, GH2, LBHD1, MS4A18, ABCA13, MC5R, HLF, KLK15, ACAN, RHEX, CDKN2D, TNFRSF6B, PHACTR3, SLX1B,
DNM1, LSP1, TMPRSS5, DHRS13, ARHGAP40, PDE12, LSR, HPS5, UGT2A1, SRARP, PCDHGB4, ASB15, TBX20, ETV3L, BBS5, PPP1R3G, DCST1, RAD21L1, H3-5, SLC7A13, ARHGAP4, KLF2, SHCBP1L, PHOSPHO1, SLFN11,
MPZL2, FMO1, PNCK, MYL7, PCDHGA4, P2RY2, OR4D1, ZNF780B, MSC, KCNK15, GCGR, ZNF695, ENPP6, ICAM2, SCN2B, COCH, MTMR9, ZNF98, GSTT2B, ALPG, CLIP4, CD34, NXT1, PTH2, GPR151,
GNAT3, GMPPA, AQP4, SPMAP1, CAGE1, CHL1, CD8B, SPMAP2L, PBOV1, ERVV-1, CYP2C18, CLEC12A, TAS2R19, AKR1C2, NDUFA12, IHH, C2CD4A, AP1B1, DDX4

Silenced gene: MYH3
